Set: prochlorperazine-6174
Species: Homo sapiens
Database: Enrichr library Old CMAP
Set type: genes differentially expressed after treatment with a drug or compound
Resource: http://www.broadinstitute.org/cmap/

Up-regulated or higher (100):
PLEKHF1, RETREG1, ESS2, PECR, MLN, LOXL3, BTRC, MTUS1, NR1I3, NOD2, GABBR2, MRNIP, CDK19, CFAP70, REEP2, GPX2, EDNRB, TACR1, GUCY1A2, BICD1, PICALM, TFAP2C, H3C2, LY6G6C, SPAG16,
IFI44, LCMT2, PCLO, ESR1, TACC1, EEIG1, WIPI1, LHPP, FBXO40, N4BP2L2, CD79B, TNKS, PEX11A, AHI1, DCX, TXK, XYLB, PRSS53, CSPG4, KRT6B, KCNJ2, FCN2, ATP2B2, RAB27B, LILRA5,
MAL, KCNA2, COL5A1, SERHL2, KCNK1, CHRNA9, NR4A2, CD300A, MB, DCAF17, ZBTB7A, ARVCF, REC8, FGF9, ABCD4, LMO1, ADRA2C, MINDY2, SNX29, ADORA1, FKBP9, MID1, GGA3, NRCAM, IFIT2,
C19orf73, COBLL1, ADAM5, MLLT10, NELL2, DIAPH2-AS1, SH3BP2, ANG, HPD, ESRP2, SLC13A3, ZBTB38, IGHA1, FGFR1, IGF1, KIAA0040, COL1A1, MUC5B, LOC100289563, MET, KIF25, CAV2, DKK3, OR10J1, RIMS2

Down-regulated or lower (100):
ARID3B GAA SLC12A9 KCNMB1 FBXO22 ZNF225 DYSF FAM86B1 ATP8B2 FOXRED2 ZNF668 VN1R1 LOC80054 STK25 GPR35 GSDMD BTD LAMB3 IGFBP4 CUL9 CHMP6 ABHD18 RAB3A DFFB HP
ZNF696 PYCR1 BIN3-IT1 NR1D2 NCS1 H4C4 MICOS10P1 NPFFR1 CPSF4 PAQR6 SOX12 PPP1R3C STAT5A TNFRSF10D LRRC20 TCTA UBE2O BRIX1 LRP5 PPT2 CCDC86 ANKFY1 CHAC1 MPZ CD1D
DLEU1 SNAI1 TEDC2 SLC7A5 ZNF16 HRAS A1CF KLHDC4 DUSP2 APOL6 CD1C CATSPERZ PDE12 BAHD1 ACYP1 MED15 CLN6 PRSS12 ZNF408 FLRT2 LHFPL6 RCN1 PYGB RPAP2 SLC22A4
SLCO4A1 TTLL12 NOCT ZMAT5 TIMM50 SCAI ZNF76 TTC23 ANXA3 KLK5 PRAMEF11 ALS2CL PRKCZ CTSV TCN1 PTPRS CTSG CDR2L NTHL1 GCDH JMJD4 KIAA0319L ZNF219 MAP3K8 PLPPR2
